Gene list: Screen Isoginkgetin Blocks Elongation GSE86857 8
Species: Homo sapiens
Database: Enrichr library RNAseq Automatic GEO Signatures Human
Study: GSE86857
Set type: genes differentially expressed between conditions of a GEO RNA-seq study

Up-regulated or higher (250):
RPL27, SEPTIN7, SEMA3C, SNRPG, COL4A2, ITGAV, SCRN1, TSPO, TADA3, NEK7, GPX1, PTMA, CAPN2, C1QBP, ARF4, CAP1, FTH1, CLTB, FSCN1, FSTL1, ENO1, AXL, TAGLN2, PRKAR1A, ARF1,
VKORC1, KARS1, SERPINE1, TIMM13, CTNNA1, ACTB, TMED2, SNRPE, RPS6, EEF1G, ARL6IP1, ROBO1, MYL12B, RPL26, CCT5, PGAM1, HLA-B, XRCC5, RPS21, CTNNB1, SLC39A1, GAPDH, TMSB4X, ATP5PB, CAPZA1,
TXNDC5, ZPR1, UQCRC1, TMEM167A, SNU13, MCAM, ZMPSTE24, TOMM5, ANXA1, UBB, LDHB, MRPL37, SZRD1, MRPL51, MAP1B, RPL11, SNRPB, TGFBI, NPM1, SUMO1, LMNA, H2AZ1, ARPC4, EIF6, MYL6,
RAI14, TPM1, ANXA5, TOMM6, SRP9, MSN, PPIB, COTL1, CD24, GLIPR1, SERPINH1, LGALS1, CFL1, COL4A1, SCARA3, KRT17, RPL26L1, RPL36, SEC13, RPL8, SF3B1, TPM3, DSTN, NUCKS1, TCP1,
CD59, CAPZA2, VIM, ALCAM, TUBA1B, IL6ST, PPIA, LAMB1, STRAP, RPS26, MRPL28, CNBP, TAF9, THBS1, RPL7, HMGA1, RPL18, RPS10, CLIC1, RPL29, CAVIN1, RPL6, SURF4, BTF3, CSDE1,
GALNT1, PSMA7, RPL35A, FKBP4, LAMB2, STOML2, VMA21, TKT, BASP1, POMP, ATP6V0E1, RPS7, STOM, GDI2, ITGB1, NQO1, FLNA, MYL12A, RPL24, SLC25A3, HSPE1, PFN1, CAV1, SBDS, FABP5,
TPM2, TUBB, CYC1, TXN, RAN, PGRMC1, ACTR3, RPL35, GHITM, MYH9, TNC, YWHAQ, FN1, SLC25A5, PXDN, XRCC6, RHOA, ANXA2, CDC42, CNN2, PRDX1, PSMD8, RPS14, RPL41P2, RPL30,
SEPTIN11, MORF4L2, ACTN4, TPI1, ATP5MC2, ITGA5, LTAP1, TM9SF2, NACA, YWHAZ, TPM4, PRELID1, RPL9P8, SINHCAFP3, PLLP, NPR3, MRPS34, RPS5, COL5A1, S100A6, EID1, HMGB1, VDAC1, EBNA1BP2, CSRP1,
RTRAF, EIF3I, RPS27, MTPN, UQCRH, CDKN2A, LIMCH1, PPP1R14B, CYCS, CALD1, WDR1, PLS3, TMSB10, WDFY1, PHB1, IRAK1, HDLBP, GNG12, RPL19, CLTA, EIF4H, CHCHD2, ACTG1, AURKAIP1, FTL,
PSMA2, CLIC4, RPL15, ACSL4, GADD45GIP1, SUB1, ITGA6, PPP1CB, ALYREF, PDCD5, KDELR2, POLD2, MRFAP1, SNX12, PSMB1, FBN1, RPL39, GSN, PTTG1, TLN1, EEF1A1, HSPD1, GLO1, RPL34, ARPP19

Down-regulated or lower (250):
ABCC2, ACVR2B, ADGRE2, ADNP, ADNP2, AFG3L1P, AJM1, AKAP13, ANGEL1, ANK3, AP000347.2, ARHGEF26, ARRDC1, ARRDC2, ASPSCR1, ASS1, ATG10, ATXN2, AUP1, B3GNT7, BLTP3A, BNIP3P25, BRF1, C19orf48P, C21orf58,
C8orf58, CARD14, CBFA2T2, CCDC78, CCZ1B, CELSR2, CHD1, CHERP, CLK2, CLK3, CLK4, CLUHP3, CRAMP1, CSAD, CSKMT, CTC1, DBP, DDX39B, DGCR8, DNAJB12, DNAJC30, DNASE1, EED, EIF4A1, EIF4A2,
EML2, EMSY, EP400, EVA1C, EZH2, FAM111A, FAM120C, FAM53C, FANCA, FASTKD4, FNBP4, FSD2, GABRE, GAREM2, GEMIN4, GGA1, GJC1, GRAMD4P3, HAUS8, HCN3, HES7, HINT3, HNRNPH3, HNRNPMP1, INO80,
IQCB1, JAM3, KAT7, KCNC4, KDM2B, KDM6A, KIAA0753, KIF18B, KLF15, KMT2D, LINC03040, LOC102724594, LRIG2, LRRC37A, LRRC37A3, LRRC37A4P, LRRK1, LTO1, MAP1LC3B, MCMDC2, MED17, MICA, MORN1, MOV10, MST1,
MST1R, MT-ND6, MTF2, MYPN, MZF1, NAV3, NBPF10, NCALD, NEO1, NEU3, NGDN, NOP53, NOP56, NOTCH1, NR2F2, NRDE2, NSMF, NSRP1, NUTM2HP, ODF2L, PCCA, PCNX3, PCSK6, PDCD7, PHAF1,
PHF12, PHLPP2, PIK3CB, POLH, POLR3A, POM121, POM121C, PPAN, PPP1R15B, PPRC1, PRDM15, PRMT2IP, PRPF38B, PRRG3, PRTG, PTCH2, PTGR3, PUM2, RABGGTB, RACK1, RAD51D, RANBP1, RBM5, RBM7, RBMX,
RDH16, RGL3, RGS3, RMND5B, RP1-76C18.1, RP11-101O6.2, RP11-47I22.4, RP11-488L18.4, RP11-677M14.6, RP11-864I4.1, RP13-1032I1.10, RPL10, RPL12P16, RPL13, RPL13A, RPL17, RPL18A, RPL23, RPL23A, RPL27A, RPL3, RPL4, RPL5, RPL7A, RPS13,
RPS2, RPS3A, RPS8, RSRC2, SACK1A, SCUBE3, SCYL3, SDHAP1, SETD1B, SHF, SHISA9, SIAE, SLC12A3, SLC29A2, SLC35G6, SLC6A9, SLITRK5, SNHG32, SNHG33, SOX13, SPATA17, SPIRE2, SPPL2B, SRGAP1, SRSF5,
SSBP2, STAG3L2, STK11, SULT1A1, SURF6, SYT14, TAF1D, TEKTIP1, TENT4A, TEX2, TFAP4, TICRR, TLE3, TMC5, TMEM107, TMEM184A, TMEM41A, TMEM42, TNPO2, TPT1, TRIM41, TRMT5, TSPAN8, TTC14, TTI2,
TYSND1, ULK1, USP43, USP8, VPS18, WDPCP, WIPF2, ZBED5, ZDHHC23, ZFP36L2, ZIC5, ZMYM2, ZNF133, ZNF333, ZNF354B, ZNF431, ZNF432, ZNF507, ZNF557, ZNF562, ZNF587B, ZNF638, ZNF740, ZNFX1, ZNG1C
